Gene set: Genes Up-Regulated In Endothelial Cells Of zQ175DN Vs WT PMID32681824
Species: Homo sapiens
Database: Enrichr library HDSigDB Human 2021
Study: PMID:32681824
Set type: gene signatures collected for Huntington's disease research
Resource: https://www.hdinhd.org/

Genes (473):
GALNT1, TARDBP, RANBP9, CELF2, NME7, CREBBP, SRGAP3, CNTNAP5, STOX2, LCOR, JMJD1C, GRID1, ASIC2, ZFAND3, GALNT13, RNF216, YPEL2, ADGRB3, PTPRN2, CREBRF, BNIP3L, MEF2A, UBE2E2, SCN2A, THRB,
UBN1, ATP6V1D, NRG3, GNAL, PRP4K, PRKAG1, SEMA6A, DST, NKAIN2, KLHL7, USP9X, CR1, ANK2, ZNF562, ABI2, MED1, WDPCP, CDK19, MBTPS2, DLGAP2, RFX7, FRY, SEZ6, ACVR1, DIP2C,
MAOA, MED13L, EPHA4, AKAP8, SORCS1, PPM1B, COP1, RNF38, UBE2G1, PDE4B, CLASP2, PRKCE, AUTS2, HDAC8, KLHL2, EVL, FAF1, LRRC7, MATR3, UBE3A, CDK8, PARD3, GRIA3, TBC1D5, NCOR2,
CYRIB, SPIDR, TEK, HNRNPCL1, NHS, MOG, SNTG1, ERCC6L2, BCL9, SAMTOR, DLGAP1, KHDRBS1, DIAPH2, RAPGEF2, MDN1, ITPR2, KRIT1, TSHZ2, ST6GALNAC3, CUX1, RBM6, PHACTR1, STARD9, USP25, SLC22A17,
CADM1, ANKH, STK3, SAR1B, PTPRD, ESYT2, VRK3, DGKZ, FAT3, LNPEP, TCF12, LUC7L2, EFNA5, CSNK1A1, PITPNC1, RNPEP, ATP6V0A1, ZNF398, DGKA, AKAP6, NAV3, CWC27, DEGS1, TIMM9, DCC,
ROBO1, NSMCE2, RAD23B, GRIK2, COLGALT1, TMEM178B, BRINP1, SNX10, RFX3, APBB2, GPHN, ABHD17B, NTM, PCSK1N, LRRTM4, CDC37L1, ZNF561, MBD5, PSEN1, MPPED2, GRID2, FBXL7, IMMP2L, TRIP11, SLC30A5,
USP47, CSNK1G3, FRMD5, MYO10, ST3GAL4, PDS5A, POR, OSBPL1A, CTIF, PTK2, ZNF652, MBP, MLLT3, PLPPR1, GRIA2, DLG1, SCG5, CAMSAP2, MT-ND2, RTN1, TRPS1, GRIN2A, HS2ST1, MT-CO3, EPG5,
FGF14, ST3GAL6, SUGP2, SOS2, XKR4, PHF8, SGCZ, ARID1B, TIA1, B3GALT1, PUM1, DCLK2, UBE2H, CACNA1B, FBXL17, PLEKHA5, CSGALNACT1, PTPRM, RAB14, PHACTR4, ZRANB2, AIG1, NRXN3, FUBP1, SLAIN1,
PCDH9, KPNA1, PIGK, TMTC2, CSNK1G1, CTTN, PDZD2, KCNIP4, MAP2, CUL1, TNKS, DHX57, SMARCA5, PRPF38B, KCNQ3, NEBL, ADCY9, FTH1, OPHN1, PKM, NALCN, SDF4, DNM3, PBX1, INO80D,
MCU, UBR3, SCMH1, PDE4D, SYNE2, CHIC2, IFNAR2, CNOT2, DDX50, PRDM5, NLGN1, LPCAT3, MDGA2, GPCPD1, TENM4, SEMA3E, PHLPP1, MAGI2, IL1RAPL1, PAPOLA, TJP1, RYBP, ANKRD17, PNISR, PAN3,
RBMS1, GPATCH2, CHM, GMCL2, KMT2C, NDST3, MPV17L, PDGFB, CCSER1, CEP112, RPS6KA5, LHFPL3, PTPRJ, TPR, CDH2, NFIA, EBF1, STK10, ZMYND8, RAB40C, SMAD1, CFAP36, MCC, LRMDA, AFTPH,
TMEFF2, PEBP1, WWP1, BTRC, DOCK1, CNTN1, ZNF654, PHF14, MPC1, FRYL, NOS1AP, BABAM2, ETV6, HEATR6, ARL15, ST3GAL1, EXTL3, CTNNA2, TSHZ3, PSME4, GMCL1, PPM1L, STK38, TAX1BP1, ZNF878,
DNM2, CDH18, MSL2, SYT1, FARP1, ERBB4, HNRNPCL2, RHOBTB1, LSAMP, MAP2K4, EML6, HNRNPCL4, ADIPOR2, RAB31, CAB39L, CELF4, CDC42BPA, TLE4, NPEPPS, CADM2, ATP5F1A, TCERG1, LRBA, RSRC1, CCDC91,
KAT6A, USP46, BCLAF3, RIMS1, ENTPD1, RYR3, CHORDC1, KCTD16, NAV2, TAF1B, THOC2, ZNF346, KAT2B, MYO1D, PHIP, REEP1, CAMK4, PAK3, KIDINS220, CAMK2D, NRG1, HNRNPC, TJP2, SREK1, IRF2,
ANK3, CSMD2, DYNLT2, UBAP2L, B3GAT3, COG5, TECR, ADGRL2, KCNQ1, LRP1B, PIR, NBR1, SOX5, MYCBP2, SCFD1, RIN2, EYA3, OSBPL9, NEGR1, RBM33, USP45, SMC6, FAM117B, KMT2A, SUPT6H,
CSMD1, SEC61A2, MIPOL1, PIP5K1A, ROBO2, KCNQ5, ENAH, GPATCH8, DCAF6, KCNMA1, GBF1, KCND2, DLG2, ZFP2, FAM13A, LIFR, ROCK2, FEZ1, BTBD9, ANKRD11, ICE1, CCNT2, REV3L, ZNF704, NCKAP1,
MT-ATP6, CPE, TET2, PREX2, SAMD12, GOLPH3, BAZ2B, ZNF266, CPSF6, SLCO1C1, IMPACT, USP9Y, SYNM, CR1L, NXPE2, MBLAC2, RYR2, STAG2, PKP4, ZNF148, CCNL2, ATAT1, AMBRA1, LPGAT1, DDX5,
RBKS, NTRK3, SSBP2, GUCY1A2, TTC14, ZNF804A, RBFOX1, ATXN10, LIMCH1, MGAT4C, RALGAPA1, CTNND2, CDH10, LRFN5, HSPA4L, DGKB, NCAM1, FLRT2, ABLIM1, OTUD7B, SORBS2, CDH8, HP1BP3, PLPPR4, KIRREL3,
ASH1L, GPC5, GABPB2, RALYL, FRMD4A, AGBL4, KIAA1328, CHSY3, PLAT, CSMD3, ZEB1, ABCB7, ARHGEF3, PCM1, CNTNAP2, FIP1L1, CACNB2, LRRC4C, MYRIP, MAN1A1, ERC2, GRM5, SEMA6D
